Gene set: DYNLL2
Species: Homo sapiens
Database: Harmonizome dataset CM4AI KOLF21J CRISPRi Gene Perturbation Atlas
Description: dynein, light chain, LC8-type 2.  (NCBI Entrez Gene Database, 140735)
Set type: gene perturbation
Association: gene-gene perturbation associations by differential expression of gene A following perturbation of gene B
Measurement: gene expression by RNA-seq

Increased expression (187):
ROPN1B, KCNF1, B4GALNT1, SCG2, PGAM4, CXCL1, SCGB1A1, TMEM176A, FGL1, FNDC8, PPP1R14C, MC5R, CCDC154, SLC6A20, SPMIP7, IRX4, GPR6, TUBA3D, FPR2, MOS, PRICKLE4, GFRA4, FAM90A26, DYNAP, IGFL2,
IL22RA2, LRRD1, CSRP3, CELA3B, RAX, CTAG2, SLC10A6, MC2R, CRYAA, HMX1, METTL21C, SNTN, RNF133, BMP3, CAPS, TTLL8, LILRB4, SKOR1, C8orf48, PCDHGB3, INSM2, CLEC2A, SRL, AANAT, AVPR1A,
OR1R1, OR10H1, ANGPTL8, CFAP206, ODAPH, GARIN6, TEX13C, MYMK, SMIM31, LOC124903372, LINC02798, REELD1, KIF1C-AS1, WASL-DT, MYH7, OTOR, ACOT4, ARL5C, CPHXL, CHRD, DAO, ESM1, AMHR2, SH3TC1, SLAMF6,
SBSN, PLD4, HTR3C, FAM228A, OR1C1, C1QTNF9B, CEACAM8, EXOC1L, PHACTR3, DDI2, OSM, SLC11A1, HOXD1, MAB21L3, SLC7A9, HHATL, SPANXN4, APLNR, CLIC3, ZNF132, KCNK9, TIGIT, IL36R, P2RY13, COX7B2,
PCDHAC2, SERPINB3, SLN, OR13G1, DCT, CRHBP, CDH17, ITGB3, CHIT1, CERKL, ANKS4B, KISS1, SERPINA6, TSPAN32, PRSS56, DUOXA1, KCNK15, NPAS4, OR4M2, CCNO, ADGRF5, NTSR2, TEX35, AQP10, PPY,
HEPACAM, ICAM2, CIB4, LYZL4, KCNA7, FAM186B, MSC, EPHX4, CD8A, ZNF526, MYOT, MORC1, DYNLL1, ZNF592, DSTN, RYR1, IRX2, SLC25A10, ITIH2, CCR8, NELL1, IGSF9B, OR14A16, PRG4, GPANK1,
FHIP2A, DZIP1, FBRS, DOCK10, SLC47A2, SLC75A1, KPNA5, SMC2, MBD6, WBP11, PTPN22, CX3CL1, POLG2, LRRN4, TEKT5, HTR1B, ARAP2, PPP2R3C, ATP1A3, WDR62, ZNF414, EPB41, DNAJC28, CDCA3, HLA-DOA,
MKRN1, SPOCK3, SENP3, CCDC68, SMNDC1, DSN1, C19orf44, ARFGEF3, BICRAL, PCNT, MEA1, SASH1

Decreased expression (81):
DYNLL2, SPATA9, MRPL4, STYXL2, SLC39A12, FBXO39, FADS6, SSTR5, DDN, CD160, ALOX15B, CARD6, ALPK2, DNAAF1, ADAP1, PSG3, DND1, PNPLA1, GOLGA8N, MISP, TAS1R1, OR52P1, CCN5, UFSP1, PEX12,
NRIP2, ATP2C1, BAIAP3, DGUOK, APBB1, MXRA5, DCTN5, PUDP, S1PR2, SKIC2, CWC15, RNF182, IQANK1, DDX31, PSMA1, LBP, SIK3, UNK, MRPL48, C9orf78, GGCT, TGIF2, GEN1, MYNN, C8orf76,
EIF5A, RPS21-DT, AMN, WNK4, RUVBL1, NYX, LLPH, ARRDC1, SLC39A10, RNF40, PDHB, IL1A, EFEMP2, SPDYE16, GUCY2D, TRIM4, CA13, MSH3, SPIRE2, CCDC177, ABCG4, WFDC8, FGR, ETV7, MINDY3,
COPB1, NOSIP, NIN, PLOD3, CLTCL1, MRPL35
